Organism: Homo sapiens
Source: Enrichr library RummaGEO DrugPerturbations 2025
Set type: genes differentially expressed after treatment with a drug or compound
Resource: https://rummageo.com/

Up-regulated or higher (10):
FAM110C, GAGE1, GAGE2A, GAGE2E, MAP10, NXF2B, PTPRD, SGCZ, SPANXA1, SSX3

Gene list: GSE130396 1 V 2 NERATINIB HUMAN
Study: GSE130396
